# Megestrol Acetate-132 mg/kg in CMC-Rat-Liver-1d

Organism: Rattus norvegicus
Source: Enrichr library DrugMatrix
Set type: genes differentially expressed in rat or human cells and tissues after a compound
Resource: https://ntp.niehs.nih.gov/drugmatrix/

Up-regulated or higher (315):
Rpl10a, Haao, Bri3, Acads, Decr1, Pgam1, Calm2, Uqcrc2, Gck, Crym, Vtn, Pgm1, Rpl39, Arpin, P4hb, Pgap2, Hao2, Abcb6, Osgin1, Abcc2, Naa60, Mlycd, Ldhal1, Cpn1, Fbxo9,
Tmem14c, Abcc6, Mvd, Gstt3, Nop53, Atp5po, Alad, Csnk1d, Dpyd, Mst1, Micos10, Stbd1, Psmb3, Use1, Lcat, Vkorc1, Orm1, Glod5, Dcxr, Shmt2, Cox7b, Mmp2, Coq10a, Psmd5, Txndc15,
Tsc22d1, Mtarc2, Apoa2, Inhbe, Fbp1, Fahd2a, Vps29, Psmd2, Mrpl15, Ndufb11, Ndufaf8, Nipsnap1, Slc2a2, Sdf2l1, Sult2a1, Prdx1, Alb, Kdelr1, Eif4e2, Gsta2, Cyp4f6, Mrpl17, Ang, Nme3, Ahcy,
Hoga1, Ppp4r3a, Psme1, Ndufb7, Psmc4, Acsm2, Apoe, Ephx1, Rpl10, Selenow, Fcgrt, Cyp3a9, Exosc5, Lamp1, Adra1b, Psmc5, Mgat4b, Itih3, Kynu, Map2k5, Nt5e, Ca5a, Rbp1, Slc22a1, Copb2,
Copz2, Pgls, Acadm, Ndufs7, Rpl6, Rex1bd, Emc3, Jtb, Rdh7, Isoc2b, Cyp17a1, Atp5mc1, Rack1, Hp, Slc22a18, Cdc42, Adi1, Fth1, Enpp2, Insig2, Baat, Serpina3m, Idh3g, Cyp8b1, Dmac1,
Hmga2, Slc37a4, Babam2, Swi5, Slc10a1, Park7, Tst, Mrps23, Rnd2, Crmp1, Rps15, Ethe1, Uox, Hsd17b2, Tmem205, Pdk1, Slco1a8, Sigmar1, Hacd2, Creg1, Ccs, Lactb2, Taldo1, Gucy1b2, Fmo1,
Gclm, Eci3, Eif4ebp1, Sdhb, P2ry2, Cyp3a18, Fh, Popdc2, Slc39a4, Msrb2, Vps51, Amacr, Mag, Prdx2, Hsd3b7, Arf5, RGD1564906, Dmgdh, Furin, Fads1, Hadhb, Hsd17b6, Fads2, Sars1, Slc22a7,
Slc25a3, Eef2, Pabir1, Acsl1, Rnaset2, Raly, Anapc2, Atp5mc2, Scp2, Gjb1, Ctdsp1, Gstt1, Dnajc3, Pdia5, Npc2, Ldha, Idi1, Sod1, Mpst, Serpind1, Coq4, CES5, Khk, Jade1, Rps10,
Tpt1, Ebp, Pdk2, Bmp1, Psmd9, Cpt1a, Pc, Apoc1, Ghdc, Maob, Ndufb10, Nr0b2, Nlgn2, Psmd4, Cideb, Cyp3a23-3a1, Ak2, Scrn2, Iftap, Slc27a2, Cbs, Cyp2c6, Ces1c, Dio1, F5,
Rcl1, Atp5pb, Rpsa, Ibsp, Ebpl, Mif, Smad5, UGT1A6, Slc66a2, Pebp1, Cdo1, Timm13, Asgr1, Mrps33, Scarb1, Ces1e, Stard10, Pigr, Psmc1, Nsdhl, Acadl, Pcyt2, Ctbp1, Proc, Sult1e1,
Phpt1, Cuta, Cyp2e1, Serpina11, Tnfsf12, Mcee, Abtb1, Abcb11, Anpep, Pon1, Abat, Azgp1, Pxmp4, Fah, Plbd1, Chkb, Adora3, Tmem97, Trir, Cyp7a1, Masp2, Cpt2, Acox2, Dohh, Csad,
Ak3, Samm50, Hpn, Cops4, Selenbp1, Apoa1, Ppp1cc, Mpp1, Cox5a, Ap2m1, Bsg, Psmd3, Cavin3, Rnf130, Fahd1, Xylb, Serpina3n, Acy1, Tpsb2, Mgat1, Hexa, Dgat2, Cldn3, Gamt, Atp5f1d,
Akr7a3, Qprt, Tmbim6, Sec31a, Cfi, Erp29, Kcna2, Slc25a20, Pgrmc1, Plg, Asgr2, Srsf5, Retsat, Hrg, Nr1h3

Down-regulated or lower (285):
Aadac, Aadat, Acaa2, Acadvl, Acp2, Acsl4, Acta2, Adamts1, Adh1c, Adhfe1, Auh, Akr1a1, Akr1c14, Akr1d1, Aldh3a2, Aldh6a1, Amfr, Ammecr1l, Ankrd13c, Apcs, Apoa5, Arf4, Tat, Atp5f1a, Atp5f1c,
Atp5mc3, Atp6ap2, Avpr1a, Bckdhb, Bkgd, Bmal1, Btf3, Bzw1, C17h6orf62-ps1, C1qa, C1qbp, C1qc, C2, C3, C4bpa, C5l1, C9, Ca3, Canx, Carhsp1, Ccdc126, Ccdc47, Ccl6, Cd74, Cdc50a,
Cdh1, Cdh17, Ceacam1, Cisd1, Clk4, Clpx, Cmtr1, Comt, Cp, Cpb2, Cpeb4, Cstb, Cth, Cxcl9, Cyb5a, Cycs, Cyp1a2, Cyp2c11, Cyp2c22, Cyp51, Dab2ip, Ddc, Depp1, Dhtkd1, Diaph1,
Dnajc15, Dpagt1, Dstn, Dusp7, Echs1, Ei24, Eif4a1, Eif5, Esd, Fabp1, Fabp7, Fam91a1, Fasn, Fcf1, Fcna, Fem1b, Fetub, Fmo5, Fndc3a, Foxa2, Ftcd, G0s2, G6pc1, Gbe1, Gc,
Gclc, Gda, Glul, Glyatl2, Gnmt, Gnpnat1, Grhpr, Grpel1, Gstm1, Gsta3, Hacl1, Hadh, Havcr1, Hibadh, Hmgcs1, Hmgn1, Hnrnpk, Hprt1, HSD3B, Hspa5, Hspa8, Hspe1, Icam1, Immt, Inmt, Irf2bpl,
Itih4, Itm2c, Itpa, Kank1, Kdelr2, Klf9, Pnp, Lage3, LOC100125365, LOC100910973, LOC120101643, LOC120102456, LOC685548, Lrp1, Lrpap1, Macrod1, Manf, Map4k3, Marchf6, Mat1a, Mgat3, Mgmt, Mgst1, Mpc1, Mpnd,
Mrfap1, Mrpl16, Mrpl43, Mrpl9, Mrps5, Mrps7, Nap1l4, Napa, Ndufa5, Nfe2l2, Nme1, Nme2, Nr1h4, Nrep, Nsun2, Nudt4, Oas1k, Os9, Pacc1, Pah, Pcbp1, Pck1, Pfdn5, Pfkfb1, Pitpnb,
Pmpca, Pmvk, Pnrc1, Pon2, Ppa1, Ppp1r3c, Prdx4, Prelid1, Prodh1, Prodh2, Psma4, Psma5, Psma6, Pts, Pxmp2, Rarres2, Rbbp6, Rbbp7, Rbis, RGD1563521, Rida, Rnase4, Rnf10, Rnf19a, Rpl12,
Rpl23, Rpl29, Rpl32, Rpl35a, Rps17, Rps19, Rps20, Rps3a, Rps6, Rps8, RT1-Da, Sar1b, Sec11a, Selenof, Selenop, Serbp1, Serp1, Serpina10, Serpina3c, Sert1, Slc25a25, Slc38a4, Slc40a1, Slco2b1, Smim14,
Snw1, Sod2, Son, Sparc, Spcs3, Sptlc1, Srd5a1, Ssr2, Ssr3, Ssx2ip, Stac3, Stat2, Stat3, Stt3b, Sub1, Sult1a1, SULT1C1, Sumo3, Sypl1, Tars1, Tbca, Tcp1, Tfrc, Tgoln2, Thada,
Timm17b, Timm8a1, Tm9sf2, Tmed10, Tmed2, Tmed7, Tmem150a, Tmem256, Tsku, Ttc13, Tubb4b, Txn1, Txnip, Tyrobp, Uba2, Ube2b, Ube2r2, Ubl3, Ubl4a, Ubqln1, Ugt2b15, Upb1, Uqcc2, Uqcrh, Urod,
Usp18, Vegfa, Washc3, Wfdc2, Yipf1, Yrdc, Zfand6, Zfp354a, Zfp36l1
